VRK3
Homo sapiens, Harmonizome dataset CM4AI KOLF21J CRISPRi Gene Perturbation Atlas

vaccinia related kinase 3. This gene encodes a member of the vaccinia-related kinase (VRK) family of serine/threonine protein kinases. In both human and mouse, this gene has substitutions at several residues within the ATP binding motifs that in other kinases have been shown to be required for catalysis. In vitro assays indicate the protein lacks phosphorylation activity. The protein, however, likely retains its substrate binding capability. This gene is widely expressed in human tissues and its protein localizes to the nucleus. Alternative splicing results in multiple transcripts encoding different isoforms. [provided by RefSeq, Jul 2008] (NCBI Entrez Gene Database, 51231)

Set type: gene perturbation
Association: gene-gene perturbation associations by differential expression of gene A following perturbation of gene B
Measurement: gene expression by RNA-seq

Increased expression (268):
COL19A1, DPEP1, KRT25, RIMBP3, SLC25A45, GSTM2, VSTM2A, SKOR1, TMEM100, GJB5, MTTP, PAX8, PAX5, TTC39B, TM4SF1, WNT3A, GJA5, TMPRSS11D, CFAP74, NOTO, FAM167B, IGFL4, CD19, CELF3, ANKRD22,
IL22RA1, NCMAP, DNASE1L2, LYVE1, SLC16A6, NUDT18, SHE, LONRF2, S100A2, LRRC63, HBZ, NCCRP1, B3GNT8, ATOH1, MPL, PRDM16, RASSF6, FAM229A, CD68, TNS4, ADAM33, SULT1A2, ASB10, ADH1A, GABRA4,
ASPG, ANKRD34C, NRROS, TRPV5, SFTPB, C1orf146, MS4A15, MYO1G, CIROZ, MATCAP2, LOC122539214, ZAR1, UNC93A, ADGRG3, CEACAM6, MYZAP, TMPRSS4, IQCF3, TMEM190, GRAP, GCSAM, GPRASP3, SPACA9, INKA1, AGA-DT,
DEFB109B, CIMAP1B, RAMACL, CFAP276, MAJIN, MEIOSIN, TEX13C, CCNP, CATSPERZ, AJM1, PIERCE2, MAGIX, ARL14EPL, OR2AT4, FCGR2A, ACTA1, OR8D4, AMBP, CHRD, TSGA10IP, CLDN5, OR1F1, TMEM229A, RLBP1, SLC22A14,
NPIPB9, BHLHA9, C9orf43, DYNAP, ASIC1, LGSN, FAM131C, ARHGAP15, SAMD15, C2, GLIPR1L2, MS4A13, ATP2B3, C1QTNF2, TBX3, SYCP1, CLCN1, CDC20B, ANKRD20A1, UNCX, TEX11, HK3, MSR1, HERC2, ITGB3,
SULT1E1, ANKRD55, ZNF750, CYP26B1, PCDH10, PLA2G2A, SERPINB10, BTNL9, CXCR5, QNG1, VWA7, ANKRD65, LCN1, CLEC4G, FIBIN, SHISA8, SCNN1D, AGAP2, SPHKAP, PCDH20, C10orf105, ALOX12B, CEND1, C1orf185, PATL2,
BHLHA15, GOLGA8Q, GCNT3, ART3, GPRC6A, KCNA7, SERPINB8, VWF, CTSF, ATP10B, OR4D2, LOC101929614, CSDC2, MOS, FLRT3, NMBR, ZNF417, SLC36A3, SNX13, ALOX15B, IL17C, CD34, PRRX1, ABCA12, FADS6,
CD8A, CLCNKA, LYZL1, MMRN2, SPNS3, IRX4, ABRA, ZPLD1, RAB7B, SGK2, R3HDML, HIGD1C, KLLN, FNDC1, SPAG11B, SHOX2, ZNF703, ABCA6, RSPH1, FAM25A, RPA4, ARSH, ALDH8A1, CERS3, PANO1,
RUFY4, FAM204A, GJB7, SLC2A8, TRMT13, RASA4B, ATP7B, TPPP3, OLFML1, YIPF1, PLEKHN1, RPS6KA2, GCK, OTUD7B, BRINP2, SLC12A1, CD99, FYTTD1, PARG, PSMD6, ZNF33A, ZNF85, SC5D, PCSK1, KLHL25,
FKBP7, SETD3, VAPA, LEPROTL1, ACOT7, CEBPZ, KRABD5, RPH3AL, POLD1, C9orf78, AP3B1, PGGT1B, PFDN2, PABPN1, RPS24, RBM48, GDPD2, PHB1, TMEM38B, SERPINB9, RPS10, NECTIN3, CDC34, LRRTM3, HECTD2,
USP5, SLAIN2, RPS20, SUSD3, COPA, PROCR, ATP5MF, ATP5F1E, CWF19L2, USP11, DBNDD1, BCAM, SPAG1, LTAP1, EMD, HEXIM1, CSNK2A2, SCLY

Decreased expression (119):
CCDC192, ALKBH6, USF1, ADGRB1, MUC19, PREPL, S1PR1, CALCR, ZNF69, TRDN, NGDN, OSBP2, GPR157, RAPGEF5, MRPL58, CLDN18, SDF2, ELAC1, IMPA1, SREBF2, TMX2, PRSS27, RSPH4A, HPGD, MYL3,
EBI3, ITIH3, LEP, DNAAF3, SLC23A1, C19orf85, TMOD1, TRPC5, RASD2, MLANA, MROH5, GPR87, SBK2, GRHL3, PROKR1, LRRC8E, SLC16A13, RAB17, ODAD4, ALDH1A1, GABRR2, LCT, SH2D4B, GDPD5, GDPD4,
BCL2L10, ZNF212, MYLK4, CDHR4, ICAM1, DNAH1, IL11, ATPSCKMT, SLC44A5, CGN, VRK3, CASTOR1, SNRPA1, RBMXL1, RNGTT, EPM2A, RILPL1, ZNF451, ADAMTSL1, ARMC1, RWDD2A, LTB4R, LTBR, TAS2R4, LHCGR,
SCARF2, HINT3, JUNB, ADM2, TCEANC, TOMM5, CEP63, DSC2, FGF11, HUS1, SYN2, DLST, CHEK1, RHOQ, PTPRJ, WFIKKN1, KBTBD12, CACNG4, WDR49, ZNF473, KLHL3, CNTN4, GOT1, PM20D2, TUT7,
NUSAP1, INTS10, TOR1AIP2, MYO1D, RAD51D, ZFP69, GPR143, APMAP, TMEM182, MORF4L2, RALGAPA2, RABEPK, INTS14, IDI1, ST3GAL1, LITAF, NALCN, ENPEP, POGLUT3
